Organism: Homo sapiens
Source: Enrichr library LINCS L1000 Chem Pert
Set type: genes differentially expressed after treatment with a drug or compound
Resource: https://clue.io/

Up-regulated or higher (99):
CLPTM1, ARL4C, CADM4, AKR1C2, FZD7, ALDH7A1, HEATR1, DYNC1LI1, STK10, AURKA, COPS7B, RNASEH2A, PLPBP, GSTA4, BBIP1, TEDC2, SRPK3, GOLGA1, CAPN6, EPS8L1, H2AX, ADAR, ALAS1, VCAM1, MAP3K4,
BMAL1, APBA1, ZNF821, CDKN2A, CAPN9, DSG2, PPIG, ANKRA2, CCDC144A, PAGR1, SQOR, PLS1, CDS2, GZMK, CD2BP2, EXOC7, BCL7C, GADD45A, GHR, L1CAM, ARHGAP28, COPS8, ALDH1B1, HFE, EN2,
ETV5, TAF7L, STUM, MXI1, PIK3R3, ITPR2, MLLT11, LAMA3, BAX, ERBB3, CAPG, ZSWIM1, CASQ2, MELK, DST, GNAQ, CALM1, CREBL2, CCKBR, NR0B2, WWC2, OR1D2, CA12, ZSCAN5A, RPL31,
NR0B1, COL18A1, AMHR2, CCNA1, GTF2H3, DMAC2, BNC2, BHMT2, HSPH1, SDHAF3, ETV2, GRTP1, FOSL1, DNMT3L, PLEKHH3, LOC220594, FOXO4, FBL, PTPRC, IGHM, GNG12, BIRC2, BNIP3, CXCL3

Down-regulated or lower (95):
- TARBP1 (tRNA guanosine 2 -O-methyltransferase TARBP1)
- ARID4B (AT-rich interaction domain 4B)
- BAD (BCL2 associated agonist of cell death)
- DIPK2B (divergent protein kinase domain 2B)
- CDHR1 (cadherin related family member 1)
- CMAHP (cytidine monophospho-N-acetylneuraminic acid hydroxylase, pseudogene)
- CD3G (CD3 gamma subunit of T-cell receptor complex)
- AP1M2 (adaptor related protein complex 1 subunit mu 2)
- IFNA2 (interferon alpha 2)
- CHRNA6 (cholinergic receptor nicotinic alpha 6 subunit)
- ARHGAP25 (Rho GTPase activating protein 25)
- ACTN4 (actinin alpha 4)
- BCR (BCR activator of RhoGEF and GTPase)
- ATP5PO (ATP synthase peripheral stalk subunit OSCP)
- BBIP1 (BBSome interacting protein 1)
- COA1 (cytochrome c oxidase assembly factor 1)
- ADCY2 (adenylate cyclase 2)
- PSPH (phosphoserine phosphatase)
- HMG20B (high mobility group 20B)
- CALY (calcyon neuron specific vesicular protein)
- RBM48 (RNA binding motif protein 48)
- HRC (histidine rich calcium binding protein)
- NUSAP1 (nucleolar and spindle associated protein 1)
- L1TD1 (LINE1 type transposase domain containing 1)
- RFX5 (regulatory factor X5)
- MYO1F (myosin IF)
- CD4 (CD4 molecule)
- ARHGEF15 (Rho guanine nucleotide exchange factor 15)
- ADM (adrenomedullin)
- ATP2A3 (ATPase sarcoplasmic/endoplasmic reticulum Ca2+ transporting 3)
- ALMS1 (ALMS1 centrosome and basal body associated protein)
- DBP (D-box binding PAR bZIP transcription factor)
- EOLA2 (endothelium and lymphocyte associated ASCH domain 2)
- URI1 (URI1 prefoldin like chaperone)
- BHLHE40 (basic helix-loop-helix family member e40)
- ARHGEF6 (Rac/Cdc42 guanine nucleotide exchange factor 6)
- GNG11 (G protein subunit gamma 11)
- FAM13A (family with sequence similarity 13 member A)
- NOSIP (nitric oxide synthase interacting protein)
- UBE3C (ubiquitin protein ligase E3C)
- EPRS1 (glutamyl-prolyl-tRNA synthetase 1)
- EIF3M (eukaryotic translation initiation factor 3 subunit M)
- DMAC2L (distal membrane arm assembly component 2 like)
- GPR137 (G protein-coupled receptor 137)
- ERLIN1 (ER lipid raft associated 1)
- PGGT1B (protein geranylgeranyltransferase type I subunit beta)
- NELFB (negative elongation factor complex member B)
- GYS1 (glycogen synthase 1)
- STAT5B (signal transducer and activator of transcription 5B)
- CSPG5 (chondroitin sulfate proteoglycan 5)
- SLF2 (SMC5/6 complex localization factor 2)
- TMEM258 (transmembrane protein 258)
- TOP2A (DNA topoisomerase II alpha)
- L1CAM (L1 cell adhesion molecule)
- JMJD6 (jumonji domain containing 6, arginine demethylase and lysine hydroxylase)
- BCKDK (branched chain keto acid dehydrogenase kinase)
- NTRK2 (neurotrophic receptor tyrosine kinase 2)
- HFE (homeostatic iron regulator)
- AASDHPPT (aminoadipate-semialdehyde dehydrogenase-phosphopantetheinyl transferase)
- DNAJC4 (DnaJ heat shock protein family (Hsp40) member C4)
- SH3BP5 (SH3 domain binding protein 5)
- ARID5B (AT-rich interaction domain 5B)
- ALX3 (ALX homeobox 3)
- UBE2L6 (ubiquitin conjugating enzyme E2 L6)
- GNB1 (G protein subunit beta 1)
- SGF29 (SAGA complex associated factor 29)
- BABAM2 (BRISC and BRCA1 A complex member 2)
- CPSF7 (cleavage and polyadenylation specific factor 7)
- ACTR5 (actin related protein 5)
- CLCNKB (chloride voltage-gated channel Kb)
- ADAM12 (ADAM metallopeptidase domain 12)
- FAM171A1 (family with sequence similarity 171 member A1)
- DAXX (death domain associated protein)
- ASPN (asporin)
- SMNDC1 (survival motor neuron domain containing 1)
- PPP2R3C (protein phosphatase 2 regulatory subunit B''gamma)
- DOCK6 (dedicator of cytokinesis 6)
- ARID3B (AT-rich interaction domain 3B)
- BCL10 (BCL10 immune signaling adaptor)
- VPS72 (vacuolar protein sorting 72 homolog)
- LINC01565 (long independently transcribed non-coding RNA 1565)
- ATXN1 (ataxin 1)
- RAB11FIP2 (RAB11 family interacting protein 2)
- AGER (advanced glycosylation end-product specific receptor)
- PSMD10 (proteasome 26S subunit, non-ATPase 10)
- FHL2 (four and a half LIM domains 2)
- VAV3 (vav guanine nucleotide exchange factor 3)
- IGF1R (insulin like growth factor 1 receptor)
- FEV (FEV transcription factor, ETS family member)
- ASMT (acetylserotonin O-methyltransferase)
- CROCC (ciliary rootlet coiled-coil, rootletin)
- ANK1 (ankyrin 1)
- CD6 (CD6 molecule)
- ATP6V0C (ATPase H+ transporting V0 subunit c)
- RRP1B (ribosomal RNA processing 1B)

Gene set: CPC006 LOVO 6H-trichostatin a-10.0
